# FABP6

Organism: Homo sapiens
Source: Harmonizome dataset LINCS L1000 CMAP CRISPR Knockout Consensus Signatures
Set type: gene perturbation
Association: gene-gene associations by differential expression of gene A following perturbation of gene B
Measurement: gene expression by L1000 assay

fatty acid binding protein 6, ileal. This gene encodes the ileal fatty acid binding protein. Fatty acid binding proteins are a family of small, highly conserved, cytoplasmic proteins that bind long-chain fatty acids and other hydrophobic ligands. FABP6 and FABP1 (the liver fatty acid binding protein) are also able to bind bile acids. It is thought that FABPs roles include fatty acid uptake, transport, and metabolism. Transcript variants generated by alternate transcription promoters and/or alternate splicing have been found for this gene. [provided by RefSeq, Jul 2008] (NCBI Entrez Gene Database, 2172)

Increased expression (249):
BEX1, ADIRF, TMSB15A, TBC1D9, KRT19, ARHGAP29, CACNA2D2, CD9, G0S2, ABHD6, ZBTB20, NFATC3, ADGRG2, ADGRF5, TGM2, LSM5, CEP15, DDAH1, SERPINA1, CLU, AZGP1, THBS4, CYP4B1, LIMCH1, MGP,
BGN, TYROBP, OLFM1, HSPB8, PCP4, TMEM158, TSPAN13, EZR, HLA-DQA1, TTC39A, MAOA, TSPO, RAPSN, NPTX2, RARRES2, BANK1, TESC, PLIN2, SFTPD, ARHGDIB, TGFBI, SFTPB, CES1, SFTPA2, LPCAT1,
MET, MGLL, DHDDS, FADS1, DENND2D, TIMP1, ALOX5, CTNNAL1, CD320, PLA1A, PSMD2, CCND2, SLC38A1, ICAM2, SEPTIN10, FASN, GPRC5A, MYBL1, PRKCB, PTP4A2, ELN, TBL1X, DCLK1, CCL4, STEAP3,
RHOB, LMO3, CDO1, SPR, SPINT2, IRS1, FZD2, ABCA3, IGFBP4, CCL19, AGR2, AVL9, ABAT, PAX5, TPSAB1, KRT18, PRKAR1A, ALDH2, ADK, LYZ, MLPH, PCDH17, SERPINF1, MS4A1, APMAP,
TGFA, CXCL14, KIF18B, SIX1, AQP9, CD52, FCGR3B, VDAC1, CYP2B6, CEACAM6, CCDC92, HTATIP2, KCND3, MXRA8, SPON2, NAV2, DVL1, PNKP, TACSTD2, CNN3, THAP11, WWOX, VWF, TMEM176B, S100A11,
HMGB3, RPS4Y1, WWC3, SH3BGRL3, STK39, RTN1, COTL1, ABLIM3, FBXW12, ENPP1, COL4A3, SLCO4A1, SCD, FCGRT, TSPYL5, LRP8, SLC37A4, ARG2, PLA2G7, CHMP6, KIF1A, TRIM8, MELK, PLAAT3, P3H2,
ESRP2, ABCA2, SOX9, EXPH5, PTPRN2, PDPK1, CDH1, ADAM9, SORD, NIT2, PDE4A, RFC5, CBX6, PLXNA1, RPA3, SMS, DHCR24, CUX2, RB1, FSTL1, NETO2, TENT4A, RND3, MAOB, MTARC1,
TBC1D30, CYRIA, PDGFC, PPP1R1A, PHLDA1, FBP1, GTSE1, ECT2, KLHDC10, GPSM2, IL7R, THBD, HYOU1, FBLN2, BMP4, POMZP3, CHRDL1, SLC25A46, ANXA6, SMARCC2, DYNLL1, MIOS, CST4, STK10, ZMIZ1,
NEBL, GLS2, BID, TPST2, CAPG, CPA3, FPR1, P2RX5, WASF1, CAV1, WIF1, ZBTB16, CIT, ARMCX2, SYBU, DKFZP586I1420, TARDBP, SLC19A1, FBN2, MMP7, C4BPA, SLC39A6, FGR, SDS, PLEK,
ZSCAN18, CSF2RB, TNS1, ASPN, TARP, HSD17B6, PENK, RBL2, PRDX2, SFTPC, RHOBTB2, DNMT1, HMGB1, RBBP8, GPX1, QPCT, MMP9, PDE10A, TMEM204, DEGS1, XYLT1, SEC61G, HYI, RXRA

Decreased expression (249):
PI3, S100A7, MAGEA3, CA2, TNFSF10, ADD3, SPON1, AKR1B10, SERPINB2, LAPTM4B, SCGB2A1, FCGBP, WT1, ADAMTS1, PAK1, HSPA2, AQP3, DDX11, ATF3, EGR3, KLK10, DEPTOR, PDGFD, GATA6, KLK11,
CASP10, RCAN1, F2RL1, ERAP2, CXCL11, CLEC2B, ADA, PUF60, TPM2, GABRP, ITGA6, IFIT3, BST2, COG7, CLCA4, MAL, MED6, MUC16, C3, MEIS1, BBOX1, ADAMTS5, GCH1, MFAP5, SST,
TCN1, RTP4, MAGEA12, IRF1, EMX2, KRT16, FZD6, ASRGL1, BAMBI, KRT6A, HSPB1, TFAP2C, SLPI, TYRP1, FOSL2, SPRR1B, COL4A5, RARRES1, CFI, CXCL10, SERPINB3, KRT14, DMD, CXCL3, HOXB7,
PSMD10, IFI44L, REG3A, DSP, GIMAP4, NREP, XPO7, KRT5, GRWD1, PRAME, CLIC5, PITX3, PCK1, GIMAP6, IL15, EYA2, SLC39A14, CASP7, ADM, FAM171A1, GYPC, ANTXR1, SI, SCRG1, MYRF,
MCL1, CEBPA, PODXL, KLK5, IGFBP2, VSNL1, KLK7, GUCY2C, ATP2B4, PLP1, SOX17, SLC2A5, CMAHP, CD200, SFRP1, PLAT, KLK8, TNFSF4, LIMK2, DOK5, HOXB6, ZFP36L2, YIPF5, BCAT1, TMOD1,
COL11A1, FOLR1, S100A9, JCHAIN, PLCL1, RSAD2, CARMIL1, SERPINB5, HEY1, HERC6, HOXB2, CFLAR, GRAMD2B, SAMD9, C21orf91, CTSV, SLC47A1, OLR1, GASK1B, CGRRF1, CAPN3, RPS5, AMDHD2, PRDX6, COQ8A,
PEG10, GIPC2, ARHGEF3, MX2, OPTN, FZD3, SLC9D1, IFI44, BHLHE41, EGR1, PRSS21, MEF2A, SPATS2L, ACTB, ADAMDEC1, OAT, HIPK3, OAS2, TOX, VWA8, DEFB1, RSL1D1, PTPRZ1, MYB, PELI2,
TLR4, RAB4A, PSMB4, MEIS2, IFIT1, FOXG1, OXA1L, MVP, IGLL1, TANK, MYOF, THBS1, KLF4, SLC26A2, CHMP1B, IL6R, NRCAM, ARHGEF12, KRT6B, RAB1A, KLK6, LINC00623, ACTG2, SELE, PROM1,
MUC4, LRRC17, RRS1, HEPH, ELP3, MED22, SPRR1A, TMEM59, PTGER4, LOX, CLCA2, COL4A6, STMN2, CCNG1, ACE2, PLCB1, USP18, CXCL5, CXCL2, IL18, LIG4, INAVA, NPR3, EIF2S3, GPRC5B,
FGF9, PITX1, BTG3, PEX2, AQP1, NEU1, ADGRE1, IER2, GBP2, SNTB1, ADAM10, DNASE2, ALDH1A1, MME, ZKSCAN1, ISG20, AKR1C3, XK, EDEM3, EYA4, UGT2B17, KCNJ2, HMOX1, XPNPEP1

Link: https://ncbi.nlm.nih.gov/gene/2172
